CRCGN014_HEPG2_24H:A24
Homo sapiens, Harmonizome dataset Carcinogenome Chemical Perturbation Carcinogenicity Signatures

sodium (e)-2-[4-(dimethylamino)phenyl]diazenesulfonate 21.71 um perturbation at 24 h in HEPG2 (Carcinogenome)

Set type: small molecule perturbation
Association: gene-small molecule perturbation associations by differential expression of gene following small molecule perturbation
Measurement: gene expression by L1000 assay

Increased expression (149):
MLLT11, PLS1, ADGRE5, ADRB2, ST3GAL5, HERC6, SLC27A3, PPARG, UBQLN2, BZW2, MAP7, CCDC92, BLMH, ABCB6, C2CD2, MAP3K4, HLA-DRA, EAPP, RAB21, HMOX1, CARMIL1, CCNF, TIAM1, INTS3, SNAP25,
MOK, VGLL4, CAPN1, SYNGR3, CASC3, SFTPB, IL1B, NR1H2, CCDC86, GPER1, PNKP, INPP4B, P4HTM, KCNK1, NOTCH1, CXCR4, RPP38, KEAP1, ILKAP, CEBPD, CHN1, NR1I3, CASP2, NUDT9, PLOD3,
IDE, RPL39L, PRKCH, EML3, VAV3, TBC1D19, ABCA6, UGT2B4, UPF2, CYP2C9, SERPINA4, LOC122526780, STK10, LYN, RRAGB, ATAD5, GFOD1, MAGEA1, FABP4, MSX2, CIAO3, GDPD5, CDK19, CHMP6, MYC,
CFHR5, ANO10, PSMB3, PDK3, RBM10, CDC25B, CASP9, KLRC3, MMP1, SYNM, GALNT15, DDX52, MAOA, ANKRD10, SPINK1, KLHL2, SRI, ISG15, ADH1B, ABCA3, HDGFL3, LPL, EPN2, RXYLT1, OTC,
SLC25A14, GATA3, TPP2, CDO1, KLRC1, CTPS2, RELB, SLC10A1, ELAC2, OSBPL11, AQP1, CFHR3, UGT2B10, CTNNA2, HNRNPH2, KRT20, LMO3, IL13RA2, PRKCZ, SBNO1, PDE6D, POLA1, C8B, UGT2B28, BCHE,
SLC17A2, MAN2B2, DENND2D, HNRNPA2B1, ETNPPL, ACACA, GGNBP2, SERINC5, LPA, VSIG2, IGFBP6, TAC1, MAST2, SUV39H1, BAD, SLC22A1, NSD1, RHOBTB2, DHX29, AFM, LOC100533997, IL1A, JADE3, DDX42

Decreased expression (93):
- TARBP1 (tRNA guanosine 2 -O-methyltransferase TARBP1)
- GOLT1B (golgi transport 1B)
- MRPS2 (mitochondrial ribosomal protein S2)
- LDHD (lactate dehydrogenase D)
- IARS2 (isoleucyl-tRNA synthetase 2, mitochondrial)
- TSPAN4 (tetraspanin 4)
- PEG10 (paternally expressed 10)
- HACD3 (3-hydroxyacyl-CoA dehydratase 3)
- CNDP2 (carnosine dipeptidase 2)
- PCNA (proliferating cell nuclear antigen)
- CCNB2 (cyclin B2)
- YME1L1 (YME1 like 1 ATPase)
- ZNF586 (zinc finger protein 586)
- MRPS16 (mitochondrial ribosomal protein S16)
- PPP2R5E (protein phosphatase 2 regulatory subunit B'epsilon)
- DNAJA3 (DnaJ heat shock protein family (Hsp40) member A3)
- GTPBP8 (GTP binding protein 8)
- PGAM4 (phosphoglycerate mutase family member 4)
- PPP2R3C (protein phosphatase 2 regulatory subunit B''gamma)
- DUSP6 (dual specificity phosphatase 6)
- TRIB3 (tribbles pseudokinase 3)
- TUBB6 (tubulin beta 6 class V)
- COG7 (component of oligomeric golgi complex 7)
- DNTTIP2 (deoxynucleotidyltransferase terminal interacting protein 2)
- TIMM9 (translocase of inner mitochondrial membrane 9)
- HERPUD1 (homocysteine inducible ER protein with ubiquitin like domain 1)
- PCCB (propionyl-CoA carboxylase subunit beta)
- CTNND1 (catenin delta 1)
- FBXL12 (F-box and leucine rich repeat protein 12)
- POLR2I (RNA polymerase II subunit I)
- OXA1L (OXA1L mitochondrial inner membrane insertase)
- ZNF274 (zinc finger protein 274)
- ENOPH1 (enolase-phosphatase 1)
- TLCD3A (TLC domain containing 3A)
- ITFG1 (integrin alpha FG-GAP repeat containing 1)
- NCK1 (NCK adaptor protein 1)
- DDIT4 (DNA damage inducible transcript 4)
- PLK1 (polo like kinase 1)
- THAP11 (THAP domain containing 11)
- CHMP4B (charged multivesicular body protein 4B)
- S100A4 (S100 calcium binding protein A4)
- BNIP3L (BCL2 interacting protein 3 like)
- UGCG (UDP-glucose ceramide glucosyltransferase)
- RGS2 (regulator of G protein signaling 2)
- TWF2 (twinfilin actin binding protein 2)
- FXYD2 (FXYD domain containing ion transport regulator 2)
- ZNF91 (zinc finger protein 91)
- COG4 (component of oligomeric golgi complex 4)
- ISOC1 (isochorismatase domain containing 1)
- LIME1 (Lck interacting transmembrane adaptor 1)
- ACAA1 (acetyl-CoA acyltransferase 1)
- ATP5PB (ATP synthase peripheral stalk-membrane subunit b)
- C2CD5 (C2 calcium dependent domain containing 5)
- ABL1 (ABL proto-oncogene 1, non-receptor tyrosine kinase)
- BNIP3 (BCL2 interacting protein 3)
- URM1 (ubiquitin related modifier 1)
- CCNB1 (cyclin B1)
- NGRN (neugrin, neurite outgrowth associated)
- TMEM214 (transmembrane protein 214)
- H2AC25 (H2A clustered histone 25)
- SMURF2 (SMAD specific E3 ubiquitin protein ligase 2)
- PSRC1 (proline and serine rich coiled-coil 1)
- HMGCS1 (3-hydroxy-3-methylglutaryl-CoA synthase 1)
- SLC16A3 (solute carrier family 16 member 3)
- UQCRC2 (ubiquinol-cytochrome c reductase core protein 2)
- RENBP (renin binding protein)
- RHCG (Rh family C glycoprotein)
- GNA11 (G protein subunit alpha 11)
- SLC35F2 (solute carrier family 35 member F2)
- MRPL37 (mitochondrial ribosomal protein L37)
- SCAMP4 (secretory carrier membrane protein 4)
- TBCC (tubulin folding cofactor C)
- MRPS18B (mitochondrial ribosomal protein S18B)
- SCAMP2 (secretory carrier membrane protein 2)
- TNFRSF21 (TNF receptor superfamily member 21)
- BCAM (basal cell adhesion molecule (Lutheran blood group))
- CTDSPL (CTD small phosphatase like)
- MRPS10 (mitochondrial ribosomal protein S10)
- GRIP2 (glutamate receptor interacting protein 2)
- ASB6 (ankyrin repeat and SOCS box containing 6)
- RFK (riboflavin kinase)
- TFRC (transferrin receptor)
- RALA (RAS like proto-oncogene A)
- CCNH (cyclin H)
- CCP110 (centriolar coiled-coil protein 110)
- DUSP11 (dual specificity phosphatase 11)
- TMEM14B (transmembrane protein 14B)
- ATP5F1A (ATP synthase F1 subunit alpha)
- NDUFS2 (NADH:ubiquinone oxidoreductase core subunit S2)
- LITAF (lipopolysaccharide induced TNF factor)
- DEGS1 (delta 4-desaturase, sphingolipid 1)
- KDM3A (lysine demethylase 3A)
- NABP2 (nucleic acid binding protein 2)
